Organism: Homo sapiens
Source: Enrichr library Old CMAP
Set type: genes differentially expressed after treatment with a drug or compound
Resource: http://www.broadinstitute.org/cmap/

Up-regulated or higher (100):
AGT, AHNAK, AIM2, ALDH1L1, ALDOB, ANTXR1, AP2A2, ATF7IP, BBS9, BRINP1, C2orf72, C8orf44, CAMKMT, CASP5, CAVIN1, CCL13, CD6, CDK10, CDK20, CHRNA9, CNR2, CORO1A, CREBZF, DBT, DMBT1,
DNAJB12, DNASE1L3, DOK1, DSTYK, ECM2, ELMO3, FGF1, FGF12, FLOT1, GGT1, GIMAP6, GPLD1, GRTP1, HOMER3, HOXB9, HOXD11, HTR3A, IL11, ITGA4, KIT, KLF13, KRT6A, LDLR, LEFTY1, LILRB3,
LINC00216, LOC92249, LRRN3, MAPK10, MAPT, MATN1, MLLT10, MPZ, MXD4, NF1, OPCML, PALM, PAQR5, PBXIP1, PCOTH, PDE4D, PEX7, PFKFB2, PGAP4, PHEX, PIM2, PLXNC1, PRKAR2B, PTCH2, PTN,
PTPN21, PTPRJ, PXN, RBM48, RGS10, RHEB, RORA, SIRT5, SLC22A13, SLC9A7, SOCS3, SP110, SPOCK2, ST3GAL5, TGFB1, TMEM204, TNFSF9, TPT1P8, TRPC4, WNT1, YIPF2, ZER1, ZIM2, ZNF507, ZNF702P

Down-regulated or lower (100):
A1CF, ACKR3, ACTG2, ASIC3, ATP8B2, BEX4, BGLAP, BSPRY, CASZ1, CDADC1, CDK6, CIDEC, CORT, CYP17A1, CYP7B1, DBNDD1, DEPTOR, DNAAF11, EEIG1, EFNB1, EPHA4, FIP1L1, FRS3, GABRB2, GLB1L,
GNAZ, GRAMD1C, GRB7, GTF2A1, H1-3, H2BC14, HOXA6, HOXC13, HYMAI, IL12A, IL1RAPL2, INPPL1, IPO8, ITK, KATNIP, KCTD17, KLF7, LIPG, LOC100288941, LOC51152, LOC729164, LRP2, LRP3, LRRC37A4P, LSM14B,
MACIR, MACROD1, MILR1, MOXD1, MPI, MRNIP, MVD, MYBBP1A, MYL5, MYO1D, NACA2, NFKBIL1, OR12D2, PADI1, PAN2, PCOLCE, PHC1, PITPNM1, PPP1R3C, PRAMEF11, PRR7, PTCD2, RNF122, RNF2, RPAP1,
SAMD9, SIX1, SLC5A2, SRD5A3, SREK1IP1, STAG3L4, TAOK1, TEDC2, TEP1, TFAP4, TH, TIMM50, TINAGL1, TNFRSF14, TUBA3C, TUBB2B, UBQLN4, USP20, VPS35L, WFDC2, WNT10B, ZBTB44, ZFHX2, ZNF428, ZNHIT2

Gene set: gallamine triethiodide-5735
